Organism: Homo sapiens
Source: Enrichr library LINCS L1000 Chem Pert
Set type: genes differentially expressed after treatment with a drug or compound
Resource: https://clue.io/

Up-regulated or higher (159):
ABRAXAS2, ACKR4, ADAMTS2, ALAS1, ALB, ALDH7A1, ALDOA, ANGEL2, ANKRA2, APAF1, APBA1, APBB2, APOE, AR, ARHGAP28, ARL4C, ARMCX6, ARPP19, ATF7IP, AURKB, BABAM2, BAX, BBIP1, BBX, BCLAF1,
BFSP2, BMP15, BMP3, C11orf71, C3orf36, C6orf47, C9orf40, CA12, CACYBP, CALCRL, CALD1, CAPRIN1, CCDC144A, CCDC59, CCNA1, CCNA2, CD1A, CD1B, CD8B, CDKN2A, CDS2, CEACAM1, CEACAM3, CEP290, CHRDL1,
CLEC1B, COCH, COL18A1, COL1A1, COPS7B, COPS8, COPZ2, COQ8A, CORO1B, CREG1, CRISP1, CSNK1G2, CTBP1, CUL3, CYP2A6, CYP2A7, CYP3A43, DAPK1, DBH, DCUN1D4, DDX3Y, DDX52, DGCR8, DHRS12, DHRS7,
DLGAP2, DNAH3, DNAJB1, DNASE1L3, DPT, DST, DUSP1, EDA, EIF2B3, ESRRA, ETAA1, EXOC7, EXOG, FAH, FAM182B, FBXO24, FOSL2, FOXC2, FXYD5, GADD45A, GALC, GBE1, GNAI2, GNAI3, GNAT1,
GNB5, GOLGA1, GRN, GSK3A, GUCY1B1, GULP1, GYG2, H2AX, HERC6, HES1, HLA-C, HMOX2, HSPH1, IGHM, IPO13, ISOC1, ITGB4, ITIH3, KCNQ1, KLF17P1, MAP3K4, MPIG6B, MTMR7, NCR3, NIT1,
NPM1, NPM3, NPY, NRF1, PGM1, PLPBP, PLS1, PPIG, PRCP, PROS1, PRY, PSEN1, PTPRF, RAB3GAP2, RADX, REX1BD, RNH1, SLC25A14, SORBS1, TAF7L, TEDC2, TGFB2, TRIB3, UBE2C, UTP14A,
VCAM1, VWA7, ZNF512B, ZNF586, ZNF593, ZNF821, ZNF83, ZNF862, ZNF91

Down-regulated or lower (164):
JPT2, ASMT, RAC2, STAT5B, SYDE1, TSPAN3, NGB, TRMT5, HILPDA, FHL2, AMACR, METRN, CRX, SMNDC1, ARID4B, FGA, ADD3, ATP6V1C1, AKT3, ALX3, DNAJC6, AUP1, XBP1, KNG1, KCNJ5,
EPHA3, H3C8, DAXX, ADSL, GAL, CCL5, MIF, CRHR2, CACNA1I, PRDX6, POLR2E, CAV1, C2CD2, EHMT1, CTRL, PCLAF, ARHGAP32, DMAC2L, JMJD6, PYY, ABHD6, GARRE1, MAP2K3, PRAF2, AP3D1,
NPAS2, GNPDA1, DNASE2, BIN1, DTX3, NOX4, PAN2, TP53BP1, CASP3, NUSAP1, ERLIN1, CLN5, RPL18, AK2, CCL18, TRIO, OR7A5, CDHR5, CAMK2B, GPR137, ASGR1, LRRC14, IL4R, FDFT1, FOXI1,
GLRX, HK2, GLRX2, KRT8P12, COX7A2, GRIN1, FERMT2, ATP6V0C, DNAH17, BCL10, ARHGAP19, ELAVL1, SATB1, MOG, MTCL1, BAHCC1, CDK13, SHB, CYTH1, QKI, KBTBD2, JCHAIN, TEX264, TUBB6, CMKLR1,
PCM1, EMC7, NTRK2, CUL9, AP1M2, FMO4, COMT, RRN3, GCLC, CNOT4, PC, MYO1F, DNAJC4, BTBD8, TCERG1, HFE, ARHGEF3, TARBP1, GHITM, ZNF232, ABCF2, FLOT1, P3H2, AKR1C1, CYP2A7P1,
DDX3X, ATP2A3, BCKDK, GJD2, PGGT1B, COX7B, FBXO11, CBS, ERAP1, PHKB, PAIP1, B3GALT1, KCNK5, ADAMTS12, C6orf62, SH3BP5, PPP1R14B, ATXN1, AASDHPPT, CRY2, P2RY13, ADM, TAF6, CDHR1, LIPA,
ATP9A, FZD2, BHLHE40, OR7C1, CISD1, PNMA2, TJAP1, FAM149B1, FTSJ1, PIGV, ADAM11, BMP4, CDH3, GABRB3

Gene list: CPC002 HCC515 6H-vorinostat-10.0
